Organism: Homo sapiens
Source: Harmonizome dataset CM4AI KOLF21J CRISPRi Gene Perturbation Atlas
Set type: gene perturbation
Association: gene-gene perturbation associations by differential expression of gene A following perturbation of gene B
Measurement: gene expression by RNA-seq

Increased expression (75):
RPS3A, CALCR, GPR160, DXO, PRR19, IGFBP5, CFAP418, DDX60L, CHST13, C3orf70, NUP188, TMT1B, PLEKHO1, ABCC8, ZNF468, CLEC19A, ELSPBP1, NUDT8, H2BC10, CATSPER4, TMEM17, H4C9, MARCHF9, CATSPERE, ETFBKMT,
BMAL1, TSPOAP1, GCK, ADORA2A, PGCKA1, SEMA3G, PGF, NPIPA1, SMPD1, ITGA10, ARG1, AGBL2, TRAM1L1, CCDC28A, ANKRD37, OXSM, TBC1D13, GPX7, PCDH19, PABPC4L, ILDR1, DENND2D, SLC27A1, DCHS2, TMEM132D,
MOG, DSCAM, PRDM1, DTD1, TRIM35, C1orf35, TPT1, PACRGL, GJC1, STAT5B, ZNF347, KTI12, ITPKC, LCK, BCDIN3D, CELF4, RPS6, MARVELD1, SEMA6D, STK36, ZNF16, CSGALNACT1, HADHA, NOVA1, METTL8

Decreased expression (65):
GALNT3, BCL2L14, GVQW3, B3GAT3, SCRIB, JADE2, ZNF329, MAP1LC3A, BCL2, CAV2, PPP1R3F, KCTD15, FCHO1, ERO1B, SPMIP5, NXPH2, CENPF, SSH2, HSPBAP1, ALDH4A1, E2F6, HDGFL3, MPV17, DDX25, RHBDD1,
OCRL, SLC4A8, EPB41L4B, KCMF1, MGAT3, ALKBH8, EXOC2, IER5, CACNA1H, CEP131, SLC29A3, C10orf88, MED26, R3HCC1, CARMIL2, NEXMIF, METTL25B, ZNF181, RTEL1, F2R, DLG3, SMG9, MYCL, ZNF311, NAIF1,
PMM1, KIF21B, TFR2, COLQ, SLC26A11, PLSCR4, ZNF664, S100A16, MRPS28, AAMDC, TRIP4, DOCK3, COQ8B, SLC9C1, SERPINB1

Gene set: CCT4
chaperonin containing TCP1, subunit 4 (delta). The chaperonin containing TCP1 (MIM 186980) complex (CCT), also called the TCP1 ring complex, consists of 2 back-to-back rings, each containing 8 unique but homologous subunits, such as CCT4. CCT assists the folding of newly translated polypeptide substrates through multiple rounds of ATP-driven release and rebinding of partially folded intermediate forms. Substrates of CCT include the cytoskeletal proteins actin (see MIM 102560) and tubulin (see MIM 191130), as well as alpha-transducin (MIM 139330) (Won et al., 1998 [PubMed 9819444]).[supplied by OMIM, Mar 2008] (NCBI Entrez Gene Database, 10575)
